CPC015 ASC 24H-proscillaridin a-10.0
Homo sapiens, Enrichr library LINCS L1000 Chem Pert

Set type: genes differentially expressed after treatment with a drug or compound
Resource: https://clue.io/

Up-regulated or higher (138):
- A4GALT (alpha 1,4-galactosyltransferase (P1PK blood group))
- ACTG1 (actin gamma 1)
- ADAMTS7 (ADAM metallopeptidase with thrombospondin type 1 motif 7)
- ADCYAP1 (adenylate cyclase activating polypeptide 1)
- ADRA1A (adrenoceptor alpha 1A)
- ANGPTL2 (angiopoietin like 2)
- ANKRD10 (ankyrin repeat domain 10)
- ANKRD36BP2 (ankyrin repeat domain 36B pseudogene 2)
- ANXA11 (annexin A11)
- APEH (acylaminoacyl-peptide hydrolase)
- APOO (apolipoprotein O)
- AQP1 (aquaporin 1 (Colton blood group))
- ARHGAP28 (Rho GTPase activating protein 28)
- ARHGAP6 (Rho GTPase activating protein 6)
- ARHGEF10 (Rho guanine nucleotide exchange factor 10)
- ASPN (asporin)
- ATG12 (autophagy related 12)
- ATG4B (autophagy related 4B cysteine peptidase)
- ATXN10 (ataxin 10)
- B3GALNT1 (beta-1,3-N-acetylgalactosaminyltransferase 1 (Globoside blood group))
- BDH2 (3-hydroxybutyrate dehydrogenase 2)
- BRCA2 (BRCA2 DNA repair associated)
- BTN2A2 (butyrophilin subfamily 2 member A2)
- C11orf71 (chromosome 11 open reading frame 71)
- CA5BP1 (carbonic anhydrase 5B pseudogene 1)
- CASP6 (caspase 6)
- CBX3 (chromobox 3)
- CCDC59 (coiled-coil domain containing 59)
- CCDC6 (coiled-coil domain containing 6)
- CCL25 (C-C motif chemokine ligand 25)
- CCND2 (cyclin D2)
- CD4 (CD4 molecule)
- CD93 (CD93 molecule)
- CDK4 (cyclin dependent kinase 4)
- CDKN2A (cyclin dependent kinase inhibitor 2A)
- CEP104 (centrosomal protein 104)
- CFH (complement factor H)
- CHTOP (chromatin target of PRMT1)
- CTRB2 (chymotrypsinogen B2)
- CWH43 (cell wall biogenesis 43 C-terminal homolog)
- CYP2R1 (cytochrome P450 family 2 subfamily R member 1)
- DBI (diazepam binding inhibitor, acyl-CoA binding protein)
- DCN (decorin)
- DDB1 (damage specific DNA binding protein 1)
- DDX28 (DEAD-box helicase 28)
- DDX4 (DEAD-box helicase 4)
- DNAAF2 (dynein axonemal assembly factor 2)
- DPM2 (dolichyl-phosphate mannosyltransferase subunit 2, regulatory)
- DUSP3 (dual specificity phosphatase 3)
- EED (embryonic ectoderm development)
- ELF5 (E74 like ETS transcription factor 5)
- ERBB3 (erb-b2 receptor tyrosine kinase 3)
- EYA1 (EYA transcriptional coactivator and phosphatase 1)
- FAM234B (family with sequence similarity 234 member B)
- FBXL14 (F-box and leucine rich repeat protein 14)
- FBXW10B (F-box and WD repeat domain containing 10B)
- FGF6 (fibroblast growth factor 6)
- FOXF1 (forkhead box F1)
- FOXN1 (forkhead box N1)
- FRY (FRY microtubule binding protein)
- GFRA2 (GDNF family receptor alpha 2)
- GPR107 (G protein-coupled receptor 107)
- GRIK1 (glutamate ionotropic receptor kainate type subunit 1)
- GYS1 (glycogen synthase 1)
- H2BC4 (H2B clustered histone 4)
- HNF4G (hepatocyte nuclear factor 4 gamma)
- HTATSF1 (HIV-1 Tat specific factor 1)
- IL16 (interleukin 16)
- ITCH (itchy E3 ubiquitin protein ligase)
- ITGA6 (integrin subunit alpha 6)
- ITGB1 (integrin subunit beta 1)
- KAT6A (lysine acetyltransferase 6A)
- KCNS3 (potassium voltage-gated channel modifier subfamily S member 3)
- KERA (keratocan)
- KIF15 (kinesin family member 15)
- KIF5C (kinesin family member 5C)
- KLHL26 (kelch like family member 26)
- KRIT1 (KRIT1 ankyrin repeat containing)
- LAMB4 (laminin subunit beta 4)
- LONP2 (lon peptidase 2, peroxisomal)
- LOX (lysyl oxidase)
- LSM14A (LSM14A mRNA processing body assembly factor)
- MACF1 (microtubule actin crosslinking factor 1)
- MARCKS (myristoylated alanine rich protein kinase C substrate)
- MBNL1 (muscleblind like splicing regulator 1)
- MIS18A (MIS18 kinetochore protein A)
- MYL9 (myosin light chain 9)
- NPAS2 (neuronal PAS domain protein 2)
- NPEPL1 (aminopeptidase like 1)
- NR1H2 (nuclear receptor subfamily 1 group H member 2)
- NRXN3 (neurexin 3)
- NTRK2 (neurotrophic receptor tyrosine kinase 2)
- OTOF (otoferlin)
- PAIP1 (poly(A) binding protein interacting protein 1)
- PKLR (pyruvate kinase L/R)
- PLEKHA6 (pleckstrin homology domain containing A6)
- PNKP (polynucleotide kinase 3'-phosphatase)
- PNLIPRP2 (pancreatic lipase related protein 2 (gene/pseudogene))
- PNP (purine nucleoside phosphorylase)
- POLE2 (DNA polymerase epsilon 2, accessory subunit)
- PPP2R5B (protein phosphatase 2 regulatory subunit B'beta)
- PPP2R5C (protein phosphatase 2 regulatory subunit B'gamma)
- PRCP (prolylcarboxypeptidase)
- PTGES (prostaglandin E synthase)
- PTK2B (protein tyrosine kinase 2 beta)
- RAB3GAP1 (RAB3 GTPase activating protein catalytic subunit 1)
- RAD50 (RAD50 double strand break repair protein)
- RBMS1 (RNA binding motif single stranded interacting protein 1)
- RBPMS (RNA binding protein, mRNA processing factor)
- REEP4 (receptor accessory protein 4)
- RREB1 (ras responsive element binding protein 1)
- SBSPON (somatomedin B and thrombospondin type 1 domain containing)
- SERPINA6 (serpin family A member 6)
- SFI1 (SFI1 centrin binding protein)
- SFN (stratifin)
- SGCB (sarcoglycan beta)
- SLC26A1 (solute carrier family 26 member 1)
- SLC30A3 (solute carrier family 30 member 3)
- SMC1A (structural maintenance of chromosomes 1A)
- SOX11 (SRY-box transcription factor 11)
- ST6GAL1 (ST6 beta-galactoside alpha-2,6-sialyltransferase 1)
- STUB1 (STIP1 homology and U-box containing protein 1)
- SYT5 (synaptotagmin 5)
- TAF1A (TATA-box binding protein associated factor, RNA polymerase I subunit A)
- TAF6 (TATA-box binding protein associated factor 6)
- TIMM17B (translocase of inner mitochondrial membrane 17B)
- TIMM44 (translocase of inner mitochondrial membrane 44)
- TM4SF1 (transmembrane 4 L six family member 1)
- TMCC1 (transmembrane and coiled-coil domain family 1)
- TMT1A (thiol methyltransferase 1A)
- TNFAIP8 (TNF alpha induced protein 8)
- TNPO2 (transportin 2)
- UBAP2L (ubiquitin associated protein 2 like)
- UBQLN2 (ubiquilin 2)
- WASF3 (WASP family member 3)
- WNT7A (Wnt family member 7A)
- WSB2 (WD repeat and SOCS box containing 2)
- ZKSCAN5 (zinc finger with KRAB and SCAN domains 5)

Down-regulated or lower (134):
ELAVL4 CORO1A GALNT10 COMMD9 B3GALT1 RAB27A EVA1B TCAF1 YIPF1 PSMG1 GGA1 MVB12B AKR1C1 GNG5 EHMT1 HDGFL3 HSD17B12 CNGB1 HDLBP DLEC1 COPZ2 ANGEL2 CRYGC CRYGA NUP133
CEACAM6 USP22 VIPAS39 ADH5 TOP2A GART HFE BHLHE40 SRC BICC1 ADI1 NDUFAF5 AKAP9 ATP7A EPRS1 MISP DLGAP4 RRP8 ARPP19 GRN DBP ABCA2 ATP2A3 B4GALT1 EMP1
H3C11 PLS1 CR2 HSP90AA1 FAM222B JMJD7 DUSP22 DCC C14orf93 OXSM PECR CALR CSPG4 HMOX2 ARHGAP15 ARMH3 CCL5 CYLD IL22RA1 EML3 GZMK AP3D1 TSEN2 FIS1 CENPC
DIO3 RADX KDSR GLOD4 PACSIN3 FBP2 PLEKHH3 EIF3M GPATCH8 DRD2 ATRAID CRYGB KIT ATXN10 GHR CCDC144A ELK1 CHRNG CREB1 AKAP10 APRT IFRD2 ATF4 CALM3 HNRNPL
CSNK2A1 CDKL3 HESX1 TMEM258 CANT1 H2BC8 DPY19L2P2 B9D2 FASTKD2 GRIN2D ANAPC5 FXR2 EPS15L1 RBM15B CD81 CCL18 CETN3 CALM1 STXBP2 RETREG2 SPP1 DICER1 BIRC3 SHB GJA4
CEACAM5 CLDN18 DYNC2LI1 HBQ1 CBX8 MBNL2 RECK CYP2W1 C19orf53
